Organism: Homo sapiens
Source: KnockTF
Method: differential expression after knockdown or knockout of a transcription factor or cofactor; direction is not given

Most changed genes, in the source's order (500):
IGFBP3, NPY, SLC45A3, HABP2, HPGD, ERP27, KLK2, SELENBP1, ADM, SCUBE2, VAV3, GCG, TLE1, PDXP, TYMS, SH3BGRL2, AOX1, CCDC14, IGFBP5, MGP, H2AC6, TRPM8, MGC87042, IMPA2, LGALS3,
NUPR1, APOD, F5, HMGCS2, EFNB2, BAMBI, PRIM1, CYP1B1, NRIP3, SAC3D1, LMBR1, HSD17B6, H2BC12, ATG7, CNN3, TLCD1, ACKR3, AR, TMEFF2, GTF2IP1, PMEPA1, SRM, HOXA13, KIF22, SYT4,
LASP1, ANKRD50, PEG10, CDH17, PCGF5, CD320, TAOK1, HNF4G, TMEM106C, WDR19, MUC13, CDCA5, SLPI, OPTN, LGR4, NKX3-1, SLC5A6, IRF6, SCPEP1, PLK2, H4C3, PTGER2, FEN1, SCGN, SACK1D,
SPOCK1, ARHGEF3, RNASE4, NAALAD2, HOXC13, TSC22D1, POLA2, HOPX, SYTL2, NET1, AKR1C3, RCAN2, GMNN, ADGRG6, UBE2T, SDF2L1, HOMER2, MEX3B, EPDR1, TUBA1B, RHOC, GINS2, MCM4, EBP, TUBA4A,
THBS1, IRAK1, RALB, DDN, MYB, SLC29A2, NINL, CCDC86, TUBA3D, PRKCA, GAL, P3H2, IGFBP2, KCTD3, PRAC1, CALR, SEMA6A, HBM, DHRS3, PPIL1, RHPN2, COBLL1, RNASEH2A, RAP1GAP, IFNGR2,
NUP210, G6PC3, ENDOG, ANG, PRKAA1, E2F2, EGR1, H2AX, SLC25A37, DHCR24, EHF, RGS4, PPP1R3C, INSIG2, PBK, MYT1, YPEL2, FAM107B, REG4, MRPL12, TIMELESS, LSM4, TIMM9, LITAF, TK1,
TSPAN3, UQCRC1, NME4, PPIH, MFSD6, PSMD1, NPTX2, TRIM51, SLC35A3, FANCI, HBA1, HOXB13, GATA2, LRRC42, PELI2, LRRC31, GADD45GIP1, MNDA, PCMT1, KIF13B, DPP4, MDC1, IRF1, KNG1, FOLH1,
GRPEL1, GLTP, CBR3, FADS1, AGTRAP, RHOBTB3, TOP2A, MTHFD1L, CENPV, OAF, SLC39A2, YPEL5, H4C8, CKS1B, SNHG1, RHOU, CENPM, C5, IRF8, CCNO, IGSF3, CRELD2, ERRFI1, APP, JAK1,
RAI2, TRIP13, FNBP1L, TFF3, LYAR, APPL2, PIK3IP1, FBXO8, POLE4, OIP5, PTRH2, ARG2, GPC5, NHP2, AKR1C4, IFIH1, CCDC83, STAG3L2, PPFIA2, HSD17B11, MCM5, RNU6ATAC, MIOS, NRIP1, APOC1,
MBNL2, MRPL36, TNFSF10, GNS, PRC1, ACTN1, MELK, HEXB, TMC5, TMEM109, SNORD4A, NDUFB11, FRMD3, C2CD5, ZNHIT2, POLR2F, BACE2, RAD54L, VSTM2L, LPXN, RAD51AP1, YPEL3, LPL, GINS3, PLEKHA5,
SPOCK2, LXN, SFXN2, NUDT22, TTLL12, NR1H4, PTPRK, MCOLN2, ROMO1, GNAQ, CPD, FEZ2, ID2, FSTL1, SORL1, NDUFAF2, KIF5B, MRPL1, DHCR7, MT1G, CLEC3A, KLHL24, CHEK1, NT5DC2, APRT,
YTHDF2, KCNK1, PMM1, UFSP1, NR2C2AP, MRPL45, BLOC1S1, CCNG2, IRF2BP2, XRCC3, MCM10, RRP15, ZNF217, KRT80, IFNGR1, RBL2, KIFC1, ITGAE, CAMKV, BCS1L, RHOV, NDUFV2, CHMP4C, SH3YL1, D2HGDH,
CDH2, HSPA5, ASAP3, MKRN1, TWSG1, TNFAIP1, SNX10, FTO, CCNF, RALBP1, STUB1, RFC4, KIF11, TCP10L, HMGCS1, BRIX1, KRTCAP3, ISOC2, PTTG3P, APEX2, ACBD3, TUBB4B, TMEM158, TNFRSF21, GRAMD1A,
FAM234B, TMEM45B, ARPC5L, IHH, ENG, CCDC85B, PSMA5, AURKA, ID4, GRWD1, SAAL1, SETBP1, ZFP36L2, TRIM48, CAPRIN2, ZNF664, UGT2B15, MAD2L1, POLE2, SLC25A13, DPY19L1, PPP2R5A, PTDSS2, RDH11, PRDX4,
ABCA1, CISD1, RPS6KA4, TUG1, IQGAP1, CTNNBL1, POLQ, GCNT1, IMPA1, PCED1B, RALGPS1, STAG3L3, TMEM62, CDCA3, CTPS1, LRP11, FOXO4, RASEF, DCXR, TOR1B, PTGR1, FDPS, TCEA1, PMF1, IRS2,
PTEN, STRA13, FGFRL1, MRPS15, ANKRD1, TDRD7, MTA2, ZFP36, TXNIP, SSBP1, GDAP1, POP7, DYNLL2, ZNF239, SPC24, CCN3, DSCC1, XBP1, LOC145837, CSRP2, MRPS2, RB1CC1, UNC13B, TMEM177, AURKB,
MAPK6, DAPK1, ZBTB16, ADA, SEZ6, UBE2H, PRR7, SDCBP, GADD45G, MRPS26, RBM14, ANKRD29, MCM6, HEBP1, CDR2L, RAB3B, ANXA2P1, HBA2, UBE2C, PLA1A, TSPAN7, SCYL2, PELP1, TOMM40, GRB10,
DTL, LRP10, RORB, NCKAP1, NUP188, JUN, MIX23, ARFGEF1, COMTD1, CHCHD10, FOXRED2, YWHAZ, RPUSD1, MRPS18A, CDC25A, NUDT16L1, ACTN4, EIF5A, SEC11C, SAT1, LIMCH1, CDC20, PLA2G4C, M6PR, SNORD88B,
CHD6, ACTG1, YEATS4, PRELID1, ACAT2, SMAD6, GTF3A, HSPB8, CYRIB, KCTD18, PAK1, STEAP2, ATAD3A, TPI1, CDC7, EIF2B3, PPP2R5E, NCAPD3, MYOF, KLK3, MRPL23, TUBB, ACD, MCM3, DUS1L,
MT1X, CLK1, MRPL50, POLR2L, RERE, SNRK, COL9A2, TSPAN12, VRK1, RINT1, CD46, RAB5A, IPO7, ENPP5, ZNF536, ASAP2, CTNNAL1, TEX264, SLMAP, LCP1, EIF3I, KDM5B, NDFIP1, UPF1, DESI1

Perturbed factor: AR (DataSet_03_010)
